CPC006 SKLU1 6H-importazole-60.0
Homo sapiens, Enrichr library LINCS L1000 Chem Pert

Set type: genes differentially expressed after treatment with a drug or compound
Resource: https://clue.io/

Up-regulated or higher (71):
HAB1, PPFIBP2, LUM, IFNAR1, ESR1, ALPK1, NPR2, TBC1D1, NRSN2, RTN3, CCDC25, NRG1, DYNC1LI1, LMAN2L, GABBR2, ZSCAN18, DECR1, CEBPD, CDK10, TANC2, TM4SF1, NEU2, NRP2, HEATR1, CMAS,
PREPL, APOE, CA4, CTBS, MDN1, ABHD4, HDAC6, HNRNPA3, CDS2, GK, HUS1, CCHCR1, NRTN, ITGA8, ATP2B3, HYMAI, TALDO1, LMBR1L, HUNK, TBKBP1, DNAJC6, EIF5B, NRF1, RBL2, ITGB4,
AP2S1, KATNA1, IGHM, ADAMTS7, PDE4DIP, TRIM13, KLF3-AS1, APRT, UBE2C, KIF18B, NRP1, NR3C1, JUN, DYRK1B, P2RY2, ATP2B1, AGRN, MARS1, ECEL1, PID1, PTGDR

Down-regulated or lower (87):
ABCC6, ACAP1, ACTR5, ADAM22, ADAMTS2, ADH7, ADM, AGK, AGO2, AHSP, AMDHD2, ANKRD10, API5, APLP2, ARHGAP35, ARRB2, ASB1, ATF7IP, ATP5MG, ATP6V1D, BICD2, CACNB1, CALU, CAMK2B, CANX,
CAPN1, CAPRIN1, CBL, CCDC33, CCNL1, CCR2, CDK5RAP3, CENPC, CHD4, COCH, COG7, COL10A1, COPB2, CTSB, DDX3X, DHX38, EDNRB, EIF3B, EIF4EBP1, EML3, EXO5, FDFT1, FERMT2, FEV, FKBP1A,
GABRR2, GHITM, GINS1, H3C8, HDGFL3, HEG1, HMGB3P1, HOXD11, HTR3A, IPO13, ITFG2, KAT6A, LRRC15, MAPKAPK5, MYO10, NGRN, NOP14-AS1, NOSIP, OXCT1, PHKG2, PPAT, PPP2R5D, PRB1, PRDX2, RAC2,
RITA1, RUVBL1, SFN, SKIC2, SNHG20, STX4, TBPL1, TLE6, TSPAN3, VAT1, ZSCAN12, ZYX
